CPC010 PC3 24H-BRD-K00028814-10.0
Homo sapiens, Enrichr library LINCS L1000 Chem Pert

Set type: genes differentially expressed after treatment with a drug or compound
Resource: https://clue.io/

Up-regulated or higher (12):
AASS, ADCY2, AKAP13, AOX1, CDKN2D, CEP76, CEP97, CHCHD7, CPD, FLJ42627, FPGS, PLCE1

Down-regulated or lower (8):
GAR1, EIF4B, HMBS, AAK1, DSG2, C6orf62, DNTTIP2, PHGDH
